SA-424827
Homo sapiens, Enrichr library LINCS L1000 Chem Pert Consensus Sigs

Set type: genes differentially expressed after treatment with a drug or compound
Resource: https://maayanlab.cloud/sigcom-lincs/#/Download

Up-regulated or higher (244):
ABAT, ACAT2, ADCY1, ADD3, ADGRA2, ADGRG1, ADGRG2, ADI1, AGO3, AKR1D1, ALB, ALDH1A2, ANO1, ANP32E, APOA1, APOB, APOH, ARG2, ARHGEF40, ARL6IP1, ARMCX3, ASPM, ASPN, AXIN1, BCHE,
BID, BPIFA1, CAPN6, CCK, CCNA2, CCNB1, CCND2, CDC20, CDC25B, CDC45, CDKN3, CENPE, CENPF, CHMP4A, CILP, CKAP2, CLDN1, CLEC11A, CLTC, CMAS, COCH, COL10A1, COL14A1, COL16A1, COL5A2,
CP, CRABP1, CTSK, CTSL, CXCL12, CYP1B1, DEF8, DEK, DIPK1A, DPY19L1, DUOX2, EFCAB11, EIF5, ELF5, ELOVL2, EMP3, ERGIC2, EYA2, F2R, FABP1, FADS1, FAM169A, FAM171A1, FAP, FBXO11,
FERMT1, FGA, FGB, FGG, FGL1, FKBP11, FUT8, GABRP, GAS1, GAS7, GFPT2, GLIPR1, GNAS, GNG5, GOLGA8H, GPRASP1, GPX7, GRB14, GREB1, HIRA, HMGB1, HMGB2, HMGN1, HMMR, HOMER1,
HPRT1, IFT74, IGF1, IGFBP1, IGFBP5, IGSF1, IL27RA, IL6, INHBA, ISLR, ITGBL1, ITIH2, KIT, KRT19, LAMB1, LAMP5, LDB2, LGALS1, LSM5, LZTS3, MAGEA12, MAGED1, MAOA, MAPK1IP1L, MATN2,
MCUB, MGAT2, MGP, MKNK2, MMP16, MPDZ, MT1F, MT1X, MXRA8, MYH10, MYT1L, NAP1L1, NAV3, NCK1, NEK2, NFAT5, NFKB2, NID1, NOTCH2NLA, NPTX1, NPY, NPY1R, NR1D2, NR2F6, NRGN,
NUCKS1, NUDT11, NUP85, OGN, OLFM4, OLFML2B, OSBPL8, OSR2, PAH, PAPSS1, PARM1, PCP4, PCSK5, PDCD4, PDE1A, PENK, PGR, PIK3R1, PIMREG, PLAT, PLIN2, PLN, PLOD2, PLP1, PLSCR3,
PLSCR4, PNMA8A, POSTN, PPIB, PPP3CA, PRKCA, PSD3, PTGER3, PTTG1, PTX3, PURA, R3HDM2, RAP2A, RFC3, ROCK1, ROPN1B, RPIA, SEC24D, SEC62, SELENBP1, SERPINA3, SERPINA7, SERPINE2, SERPINF1, SFPQ,
SFRP1, SFRP4, SLC19A2, SLC24A3, SLC39A4, SLC6A15, SMARCE1, SNAI2, SOBP, SOX10, SPARC, SQLE, SRPK1, STATH, STEAP1, STIMATE, STRA6, SV2B, SYT1, TATDN2, TCN1, TESC, TF, TFF1, TFPI2,
TG, THBS1, THBS2, TIMP1, TOP2A, UAP1, UCHL3, UGP2, USO1, USP1, USP13, USP22, VCAN, VPREB3, VTCN1, XPNPEP1, YKT6, ZBTB38, ZFHX4

Down-regulated or lower (248):
WEE1, GUCY1A1, RASIP1, ABCG1, PPFIBP2, KDM5D, SCARA3, HDAC9, ARFIP2, GALNT7, PLAAT3, MNDA, S100A7, KAZN, KIAA0040, LIMCH1, TMPRSS2, ATF3, AQP1, SMPDL3A, CALML5, PERP, MTCL1, STX3, EPHA2,
HOXB2, DDX3Y, RNASE6, NDUFS7, ZNF586, PARP12, MRPS16, PACSIN2, BAG1, ACP5, NLRP2, PPL, CST7, PLXNB2, REC8, SLC1A3, SCARB2, GIMAP4, TMEM126B, HOXB7, CPA3, RCAN2, CXCL13, ZNF395, FAM107A,
FCGR3B, SYBU, MAP3K5, ANOS1, TBC1D8, VPS72, LAMP3, FZD6, PGGHG, ZKSCAN1, LITAF, NADK, NDNF, TSPAN3, PLBD1, PPP1R3C, ZNF264, NNT, HEY1, CD9, CX3CL1, IL32, AAMDC, CLU, HSD17B10,
RGCC, SOWAHC, C1QA, EZR, SRI, PTN, PGC, VPS37B, CGA, SLC22A4, CHAC1, EIF1AY, ABLIM1, LIMA1, RND3, CD84, GIMAP6, LPL, ADIRF, TFEC, SFN, GAL, INSM1, PI3, RAB11FIP1,
IRF1, SPINK5, CYB561, CHI3L1, TNIP1, CTSZ, SRC, UBE3B, TNFSF10, ALDH2, GPC1, NTRK2, IL18, SAMSN1, ACKR3, VCAM1, TENT5A, S100A8, MREG, CSRP2, WSB1, CSNK1E, CLC, PSTPIP2, VWF,
IDO1, TGM3, IFI6, S100A12, ITGA8, COG2, CYP4B1, KLK8, QDPR, PTGER4, HBB, MAFF, IFI44L, RHOB, SDHA, ADA2, DHCR24, AMIGO2, MRPL12, GATM, DNAJA3, OXTR, EMX2, NXN, IER5,
TOB1, GPM6A, MRPS2, CYB5A, BIK, TPD52, BEX4, TUFT1, MYO6, EMP1, SCAND1, RPS4Y1, SERPINB1, GADD45A, EPHA3, AMACR, ADAM28, AZGP1, TNFAIP2, TMEM259, KANK1, ALDOA, MAP7, ALPP, LACTB2,
RUNX3, TACC1, SOX9, FHOD3, SLC6A8, MAN2B1, IMPA2, PODXL, NRCAM, TPM4, ERG, RNASE1, TRAF3IP2, ALOX5AP, TENT4A, S100A9, LPCAT1, DSTN, DAB2, BHLHE41, TRIB2, TOX3, CA2, RPS6KA2, PBX3,
MGLL, SERHL2, CTNND1, TARP, IFI27, CRISP3, COBLL1, HSPB8, GBP1, RHOA, SELL, CCNE1, CHERP, RHOH, TCTA, SIK1, GAS2L1, THBD, FCER1A, NDUFB7, MGST3, SPON1, CNN3, CLEC2B, TTC39A,
NDRG1, DUSP5, MCOLN1, TRIM16, CITED2, ADM, ETHE1, SYNPO, GLS, CHEK1, CORO1C, S100A2, WFDC1, LST1, CRIM1, DKK3, EGLN3, TM4SF1, MCTP1, LY75, PHACTR2, AMOTL2, LEPROTL1
